# STX6

Organism: Homo sapiens
Source: Harmonizome dataset CM4AI KOLF21J CRISPRi Gene Perturbation Atlas
Set type: gene perturbation
Association: gene-gene perturbation associations by differential expression of gene A following perturbation of gene B
Measurement: gene expression by RNA-seq

syntaxin 6.  (NCBI Entrez Gene Database, 10228)

Increased expression (243):
PTGDR, KLK6, HES3, SQOR, PGAM2, CCDC158, CPA2, PNPLA1, CD80, PRSS53, VTCN1, FADS6, CCL25, COX7A1, FCGR2A, SPDYE9, TPPP, SERF1A, PHOX2A, SERF1B, EVPL, CATSPERD, GUCY2D, PCDHGA4, TMPRSS11A,
GPR75, NIPSNAP3B, LY86, PTGER1, CPB2, GPR6, WEE2, LRRIQ4, RAB44, ADAT3, LIPJ, RS1, AKR1C4, OC90, FAM3D, TAS2R5, LURAP1L, NAPSA, PCDHB6, TM4SF4, SSTR5, PGBDF, DEGS2, CCL5, SULT1A4,
MANSC4, PDYN, DNASE1L3, NRGN, LRRD1, CARD18, CDH5, USP26, MS4A4E, DUXA, IGFL3, SLC39A4, XCL2, PTPRH, LOC128125816, HYCC1, GPRASP3, MYOCOS, TMEM275, PNMA8B, SFTPA2, CYP21A2, SPI1, HTRA4, FOXN4,
PLCZ1, SOFU1, CATSPERZ, ACKR5, SPMIP7, TEX50, LRRC8C-DT, ZNF593OS, CFAP97D2, H3C13, SMIM43, OR52P1, CIBAR2, PPDPFL, CEACAM8, APOBEC3H, GJD2, PRR4, OR2L2, PDE1B, UBXN4, TLR6, DNASE2B, CXCL14, GARIN6,
CATSPER3, CLIP4, GTSF1, STARD6, TFF2, PROZ, MYPN, ARMCX5-GPRASP2, PARVG, SYT15, MROH5, DYNAP, LTB, GDF5, FMR1NB, VSX2, FOXJ1, RERGL, EREG, CNPY1, NLRC3, LCNL1, LCT, EXTL1, LYG2,
AQP4, TSLP, CRYBB2, SPTBN5, JMJD8, MFSD6L, SLITRK1, ADGRF1, SCN3A, PLGLB1, ACKR1, TBC1D28, TCF21, SLTM, ULK2, CYBB, TIGD3, TBC1D10C, TPPP3, GDPD3, AGAP2, NT5C1B, GPR62, CISH, PLA2G2C,
FKBP1C, ZNF835, RIIAD1, SPATA9, DOCK2, CYP26B1, PAGE4, HUS1B, ENTPD2, DRD5, STX11, PCDHGA3, ITGAL, NUPR1, MCCD1, VWA3A, ART1, SDSL, SPINK13, WFDC11, CEACAM21, TMCO5A, STOML3, CRYAA, ADAMTS18,
CD38, RDH16, TNFSF4, KCNK13, CLCF1, COL15A1, ZNF486, GRAPL, PARP15, MPP4, ST18, IFNK, OR5V1, TMC2, PALM3, RINT1, NOXRED1, RGPD1, ZNRF3, SEC24A, RARB, SDCCAG8, MRRF, SRSF8, PNMT,
ABTB3, TPO, MYCN, RFTN2, SH2D7, SPAM1, TRAF3IP2, CLNK, TTLL2, ATRAID, MYO19, CNBD2, ATP1B2, PRORP, RAB6A, UTP25, EIF4A3, WDR20, SRP19, GJA1, STIMATE, ALDH2, GPR156, RIOK3, DAGLB,
DPY30, SENP1, NRP1, TMEM37, PDSS2, CCDC71L, SLC25A40, NPTN, AOX1, DYNC2H1, KCNN1, RASSF4, IFNGR2, UFSP2, CTDSPL, GMPPB, RHOBTB1, MAN2A2

Decreased expression (129):
- HESX1 (HESX homeobox 1)
- REEP1 (receptor accessory protein 1)
- SLC22A31 (solute carrier family 22 member 31)
- TP53INP2 (tumor protein p53 inducible nuclear protein 2)
- GRIN3A (glutamate ionotropic receptor NMDA type subunit 3A)
- CFAP119 (cilia and flagella associated protein 119)
- STOML1 (stomatin like 1)
- SEC24C (SEC24 homolog C, COPII component)
- CHL1 (cell adhesion molecule L1 like)
- PTGER4 (prostaglandin E receptor 4)
- SLC37A2 (solute carrier family 37 member 2)
- ITIH6 (inter-alpha-trypsin inhibitor heavy chain family member 6)
- ZNF804A (zinc finger protein 804A)
- RHOB (ras homolog family member B)
- APOA1 (apolipoprotein A1)
- GLE1 (GLE1 RNA export mediator)
- GGN (gametogenetin)
- C11orf87 (chromosome 11 open reading frame 87)
- MAPK15 (mitogen-activated protein kinase 15)
- HYKK (hydroxylysine kinase)
- TUBB1 (tubulin beta 1 class VI)
- NIBAN3 (niban apoptosis regulator 3)
- TIMM29 (translocase of inner mitochondrial membrane 29)
- OTOG (otogelin)
- ST6GALNAC1 (ST6 N-acetylgalactosaminide alpha-2,6-sialyltransferase 1)
- CXCL13 (C-X-C motif chemokine ligand 13)
- LMNTD2 (lamin tail domain containing 2)
- TMEM40 (transmembrane protein 40)
- SAMD15 (sterile alpha motif domain containing 15)
- ITPR1 (inositol 1,4,5-trisphosphate receptor type 1)
- PABPC1 (poly(A) binding protein cytoplasmic 1)
- OVOL1 (ovo like transcriptional repressor 1)
- CDKN2A (cyclin dependent kinase inhibitor 2A)
- TFPI (tissue factor pathway inhibitor)
- FPR1 (formyl peptide receptor 1)
- SACK1A (scaffolding CK1 anchoring protein A)
- EPHX3 (epoxide hydrolase 3)
- ABHD1 (abhydrolase domain containing 1)
- ZMYND15 (zinc finger MYND-type containing 15)
- DUSP26 (dual specificity phosphatase 26)
- HSD11B1 (hydroxysteroid 11-beta dehydrogenase 1)
- VWF (von Willebrand factor)
- ZNF703 (zinc finger protein 703)
- SLC47A2 (solute carrier family 47 member 2)
- CYP2C18 (cytochrome P450 family 2 subfamily C member 18)
- CEL (carboxyl ester lipase)
- CDK20 (cyclin dependent kinase 20)
- TTC16 (tetratricopeptide repeat domain 16)
- MRAP2 (melanocortin 2 receptor accessory protein 2)
- AEBP2 (AE binding protein 2)
- RAB40B (RAB40B, member RAS oncogene family)
- SMG6 (SMG6 nonsense mediated mRNA decay factor)
- MAFG (MAF bZIP transcription factor G)
- SLC26A6 (solute carrier family 26 member 6)
- FSD2 (fibronectin type III and SPRY domain containing 2)
- RNASE4 (ribonuclease A family member 4)
- ATG4A (autophagy related 4A cysteine peptidase)
- CRHR2 (corticotropin releasing hormone receptor 2)
- CBX7 (chromobox 7)
- ARSL (arylsulfatase L)
- CCP110 (centriolar coiled-coil protein 110)
- CCNJL (cyclin J like)
- INSC (INSC spindle orientation adaptor protein)
- DDX46 (DEAD-box helicase 46)
- TRPC3 (transient receptor potential cation channel subfamily C member 3)
- GEMIN2 (gem nuclear organelle associated protein 2)
- AGPAT4 (1-acylglycerol-3-phosphate O-acyltransferase 4)
- STX6 (syntaxin 6)
- DNAJC17 (DnaJ heat shock protein family (Hsp40) member C17)
- PPARG (peroxisome proliferator activated receptor gamma)
- LDLR (low density lipoprotein receptor)
- HDAC11 (histone deacetylase 11)
- SLC16A3 (solute carrier family 16 member 3)
- ECH1 (enoyl-CoA hydratase 1)
- SUMF1 (sulfatase modifying factor 1)
- ZNF816 (zinc finger protein 816)
- RNASEH2A (ribonuclease H2 subunit A)
- HADHA (hydroxyacyl-CoA dehydrogenase trifunctional multienzyme complex subunit alpha)
- PDGFB (platelet derived growth factor subunit B)
- PLPP1 (phospholipid phosphatase 1)
- ODR4 (odr-4 GPCR localization factor homolog)
- METTL22 (methyltransferase 22, Kin17 lysine)
- POU3F4 (POU class 3 homeobox 4)
- H2AC21 (H2A clustered histone 21)
- RYR2 (ryanodine receptor 2)
- TCN2 (transcobalamin 2)
- TTK (TTK protein kinase)
- KLK10 (kallikrein related peptidase 10)
- STMN2 (stathmin 2)
- CLEC2D (C-type lectin domain family 2 member D)
- PRMT1 (protein arginine methyltransferase 1)
- SMAD9 (SMAD family member 9)
- MAT1A (methionine adenosyltransferase 1A)
- REEP4 (receptor accessory protein 4)
- ANG (angiogenin)
- XK (X-linked Kx blood group antigen, Kell and VPS13A binding protein)
- RAB40A (RAB40A, member RAS oncogene family)
- AKAP5 (A-kinase anchoring protein 5)
- UQCC6 (ubiquinol-cytochrome c reductase complex assembly factor 6)
- SNED1 (sushi, nidogen and EGF like domains 1)
- GPC5 (glypican 5)
- SENP8 (SUMO peptidase family member, NEDD8 specific)
- LYRM9 (LYR motif containing 9)
- KDM5A (lysine demethylase 5A)
- TSLIG3C (tRNA splicing ligase complex subunit 3C)
- PVALB (parvalbumin)
- GLCE (glucuronic acid epimerase)
- NYNRIN (NYN domain and retroviral integrase containing)
- PPFIBP2 (PPFIB scaffold protein 2)
- CDC14A (cell division cycle 14A)
- FBXO22 (F-box protein 22)
- MAP2K6 (mitogen-activated protein kinase kinase 6)
- CREG1 (cellular repressor of E1A stimulated genes 1)
- PARP14 (poly(ADP-ribose) polymerase family member 14)
- MACIR (macrophage immunometabolism regulator)
- EXT1 (exostosin glycosyltransferase 1)
- SYNGR3 (synaptogyrin 3)
- PCDHA4 (protocadherin alpha 4)
- TRAM2 (translocation associated membrane protein 2)
- NPIPB4 (nuclear pore complex interacting protein family member B4)
- GRIP2 (glutamate receptor interacting protein 2)
- NPHS1 (NPHS1 adhesion molecule, nephrin)
- SAMD3 (sterile alpha motif domain containing 3)
- RMDN3 (regulator of microtubule dynamics 3)
- AK1 (adenylate kinase 1)
- KRI1 (KRI1 homolog)
- KIAA1328 (KIAA1328)
- SP2 (Sp2 transcription factor)
- CABLES2 (Cdk5 and Abl enzyme substrate 2)
